Dinoprost
Homo sapiens, Enrichr library LINCS L1000 Chem Pert Consensus Sigs

Set type: genes differentially expressed after treatment with a drug or compound
Resource: https://maayanlab.cloud/sigcom-lincs/#/Download

Up-regulated or higher (244):
TAP1, NBPF10, MMP2, TPSAB1, NOTCH2NLA, NDUFS6, ANKRD11, ELANE, POLR1B, INHBA, PSMD2, CFH, CCNB1, NNMT, MRPS2, AK2, GLA, NAA15, DIO2, ARL5A, LOXL2, ABCC5, RTL8C, SLC26A2, JAM3,
DLC1, TENT5A, NPTX2, TSC22D4, IL32, EIF3B, SLC12A2, POLG2, RBM26, SLC31A2, MCM7, HAL, CXCL9, DHX15, PRR11, LPCAT1, FBXW12, FIS1, PKIA, TIMP1, DSG1, JMJD6, NAT1, ASPN, PSMC5,
SRGN, RUNX1, TRIM9, PDE10A, ARHGEF40, TAOK1, SLC25A14, AZU1, PCDH9, IFI30, SCAF4, RBM4, BICC1, LGALS4, KRT20, SLURP1, TMEM70, ELOVL4, MAP7, CILP, SPINK1, NPIPB3, HOXC6, MAGEB2, HAUS2,
SLC39A14, MOXD1, ARNT2, BMP2, DPYSL3, PSMD11, VPS72, BGN, TCF4, NADK, ABHD18, ZEB1, MID1, SLC35D1, PGF, DKC1, ABHD3, INSR, PRKCZ, ZNF160, TCIM, HMGB1, DMXL2, SRM, GNA11,
OTULINL, SPP1, EXOSC4, MOK, TBL1X, TWIST1, PAX6, TRAPPC3, NFATC3, JPT1, ID1, DNA2, PROCR, CCL18, DLX2, POP7, PLAAT3, NT5C2, CCL2, MTCL1, TMEM165, CXCL10, SNX7, STIP1, AMIGO2,
SFTPB, ZNF721, BICD2, PELI1, TRIO, NUP85, AOPEP, THBS4, ANXA10, CFTR, ANKRD10, AGL, HNRNPR, SHB, EDRF1, MED13, DHDDS, GOLM1, APOD, GSTM3, HNRNPM, TUBB4B, FASTKD3, HMGB3, ZBTB20,
PWP1, KLK12, TACC3, LYZ, PDLIM3, HIC2, PPARG, IL13RA2, ALOX5, ZNF611, ISLR, OLFML2B, RUFY2, ADAMTS3, PPIF, SLC20A1, PAFAH1B1, ATP8B1, GOLGA8A, DACH1, LUM, CFD, P4HB, KLHL23, VCP,
EVA1B, MRPL12, TIPIN, MTF2, EGLN3, PDLIM5, FBLN2, PRDX2, RAPGEF2, IDH3A, TNFRSF21, NUSAP1, SPN, CDC45, PSMC2, CRK, TGFBI, GPX2, COL5A2, TLR4, SMCO4, MNDA, DIP2A, INPP5A, CEACAM5,
COL6A1, CYC1, MICAL2, ATP2A3, TNK2, GTSE1, COL4A1, KLF13, CD36, PRPF4, SETD5, CSF2RB, KLC1, PRSS3, BMP2K, COL3A1, ALDH2, CLGN, FGL2, COX7A1, TMEM176B, ORMDL2, HSPB8, IMPA2, GAREM1,
CXCL11, CA12, CCL8, IKZF1, DUSP4, HELLS, SLC38A1, CD14, TENT4A, MRPL20, MAEA, FKBP11, F13A1, CUX1, FGFR1, CDC7, FAM120A, CHIC2, DNAJA3

Down-regulated or lower (246):
FGF9 TSPAN1 KRT19 DHRS3 S100A7 RBP1 IL1RN ATP6V0E2 LYN CAPN3 PRR7 ORAI3 AHR SCD SULT1A1 FMO4 DAXX CDH3 PTPRK PCYOX1 THBS1 NR1H2 ACOX2 NOP53 HDAC9
IGFBP6 SELL FLNA ESRP1 PDZK1IP1 HTRA1 MSRA GLDC EHF CFB ATP2C1 CD69 PCK2 ETHE1 HACD1 PEG3 KYNU CASC3 WFDC2 RGS1 CAMK2N1 BBOX1 ARID5B LEFTY1 GPX3
NQO1 CRYBG1 CSTA PECR B3GNT2 CIB1 LPAR6 KRT13 S100A8 CYP1B1 RGS10 GDI2 EPHX1 SEZ6L2 CMPK1 IDI1 EMP1 SRC FOLR1 PROM1 PPBP RARRES1 ADM PGAP3 CCDC90B
CDK14 CES1 DIPK1A ADH1B CCNG1 PHGDH OPTN HBD PCSK1N UBE2L6 DNAJB1 GRB7 DOK5 ARHGEF3 CD52 C2CD2 TF PHACTR1 PAH SERPINA3 APOM CELSR2 IVNS1ABP C3 SELENBP1
ZFP36L1 PLCB1 AP1G1 FABP7 ZFP36L2 ANXA1 DDIT4 PI3 F3 SORBS2 ABLIM1 GM2A SLC39A8 CD164 MAL CD44 GSDME CCNB1IP1 SAT1 ASAP2 GABRP ALDH1A3 IFITM3 KRT5 PIK3C3
CA14 SIGIRR TPD52L1 COBLL1 NHERF1 LXN SLC2A3 KRT15 PLPP3 CAST PIGP AZIN1 SP100 BCL2 RAI14 IARS2 CYB561 CTSD ENO2 LTF TACSTD2 TCEA1 MSMO1 AK4 LGMN
FAM171A1 CD177 TNFSF10 SLC5A6 PHLDA2 NDRG1 EML2 NT5E MYO5A TRIB2 NELL2 SINHCAF RHOC ME2 ADAM10 ELF5 MUC16 SERPINB2 TTC3 GRIA2 LCN2 CRABP2 CD9 B4GALT4 CXADR
MME FHL1 JUND CXCL12 COG7 CLDN8 MPZL2 GPR137B TRAF3IP2 AOC1 RBKS TGFBR2 CLDN7 GALNT12 PPM1H NKX3-1 GMNN IFI16 SYT1 TNC KRT6B CDH1 GPR18 ATP6V1H MUC5B
PODXL RIPK4 CD59 CCNA1 SEC63 SCGB2A1 DCUN1D4 CLDN10 MAFF LAMP3 IFITM1 DKK1 NUPR1 TARBP1 TBX2 APOA1 ARMCX1 PJA2 FXYD3 PITX1 FGGY FOS ALDH6A1 IGLL1 HMGN1
S100A9 TSC22D3 SLC67A1 KRT6A SLC15A2 GDF15 IRF6 NRP1 PRKCH MATN2 GYPC TRIM22 IQGAP2 PLGRKT ATF3 PDE8B PTP4A1 DHTKD1 TSPAN31 RDX LMBRD1
